Micrornas Hcv Hcc Biomarker GSE140845 1
Homo sapiens, Enrichr library RNAseq Automatic GEO Signatures Human

Study: GSE140845
Set type: genes differentially expressed between conditions of a GEO RNA-seq study

Up-regulated or higher (249):
ABCF2, AC003989.4, AC007279.2, AC009022.1, AC010900.2, ACTG2, ACTL10, ADAM20, AFG3L1P, AKR1B10, AKR1C3, AL354822.1, ALG1L1P, ALMS1, ANKRD29, ANLN, APBB3, ARHGAP11A, ASPM, BCAN, BDKRB2, BMP2KL, BUB1, BUB1B, C1orf198,
C2CD4D, CAP2, CBX2, CCNA2, CCNB1, CD109, CD200, CD34, CDC20, CDC45, CDC6, CDCA5, CDCA8, CDH13, CDK1, CDKN2A, CENPE, CENPF, CENPI, CEP95, CKAP2L, CLSPN, COL15A1, COL4A1, DBNDD1,
DCDC2, DDX18P1, DDX3P1, DHX57, DIPK2B, DMTF1, DNAJC6, DOCK9, DPH7, DTL, DTNA, DUXAP9, E2F1, E2F8, ECT2, EEF1A1P32, ENAH, ERCC6L, ERMP1, EXO1, FABP4, FAM156A, FANCA, FANCI, FAT1,
FLVCR1, FNBP4, GALNT15, GINS1, GNAZ, GOLGA2P7, GPC3, GPSM2, GTPBP2, H1-5, H2AC12, H2AC13, H2AC16, H2AC17, H2AC19, H2AC4, H2BC13, H2BC17, H2BC18, H2BC3, H3C10, H3C14, H3C15, H3C2, H3C3,
H4C14, H4C8, HEATR1, HELLS, HERC2P9, HJURP, HKDC1, HLA-DPB2, HNRNPA1P49, HOXA13, IQGAP3, ITGA2, JCAD, KCTD4, KIF14, KIF18A, KIF23, KIF4A, KIFC1, KLHL29, KNL1, KNTC1, KRT23, LAMA3, LAMC1,
LARP4P, LGALS4, LRRC1, LUC7L3, MACROH2A1, MAP2, MCM10, MCM2, MCM6, MDK, MELK, MFSD6, MKI67, MKRN5P, MPV17, MUC13, MYO19, MYO5C, MYO6, MYSM1, NAT10, NBPF15, NCAPG, NCAPH, NEB,
NES, NPM2, NR2C2AP, NUF2, NUSAP1, PAQR4, PARPBP, PAXBP1, PDCD11, PDK1, PFN1P6, PLA2G4C, PLEKHH1, PLVAP, PODXL, POLR1A, PPIAP10, PPIP5K1, PRC1, PRR15L, PUM3, PYGB, RAB11FIP1P1, RACGAP1, RAD51AP1,
RALGAPA1P1, RAPGEF6, RASGRF2, RBM12B, RBM17P2, RBM24, RBM28, RECQL4, RIMKLBP2, RMI2, RNASE1, RNF138P1, ROBO1, RP11-1023L17.1, RP11-115P21.1, RP11-145E5.5, RP11-443P15.2, RP11-495P10.10, RP11-496H1.1, RP11-49C9.2, RP11-5N19.3, RP11-767L7.1, RP4-814D15.2, SACS, SEPTIN8,
SETD4, SLC22A5, SLC7A6, SMAD2, SNAP25, SNX18P1Y, SOX9, SPARCL1, SPRY1, ST14, STAMBPL1, STC1, TARBP1, TAS2R43, TCERG1, TCF19, TCHP, THOC2, THY1, TMEM74, TMOD2, TOB2P1, TOMM40L, TOP2A, TPGS2,
TPI1P3, TRIM52, TRIP13, TTK, TYRO3P, UBAP2L, UBE2T, UHRF2P1, ULK4, VASH2, VWF, WASH5P, WASHC2A, ZIC2, ZNF224, ZNF235, ZNF292, ZNF432, ZNF441, ZNF529, ZNF767P, ZNF8-ERVK3-1, ZNF841, ZSCAN9

Down-regulated or lower (250):
AADAT, ABCC9, ABCG2, ABHD15, ACAA1, ACACB, ACKR5, ACSM3, ADAMTS13, ADGRV1, ADRA2B, AGL, AKR1D1, AMD1P4, ANGPTL6, ANXA10, ARID3C, ARLN, ASS1P2, ATOH8, ATRNL1, BBOX1, BCHE, BDH2, BKGD,
BMP10, BMPER, C14orf180, C1orf21, C3orf85, C8orf82, CA2, CACNA1H, CAMK2B, CARMIL3, CBFA2T3, CCL14, CCL23, CD244, CD4, CD5L, CDHR2, CETP, CFD, CFP, CHCHD10, CHRNA4, CHRNE, CHST7, CLEC1B,
CLEC4G, CLEC4M, CLRN3, CLTRN, CMBL, CMTM8, CNDP1, COMT, CPEB3, CRHBP, CRISPLD1, CTNNA3, CXCL14, CYB5D2, CYFIP2, CYP1A2, CYP26A1, CYP2C19, CYP39A1, DGAT2, DHRS1, DHRS4L2, DIRAS3, DNAJC4, DNASE1L3,
DYNLT5, ECM1, EHD3, ENTPD8, ESR1, ETFRF1, EXOC3L4, FAHD2A, FAM149A, FAM20C, FANCC, FAXDC2, FCGR2B, FCN2, FCN3, FES, FEZ1, FGD4, FGFRL1, FOLH1, FOLH1B, FPGS, GADD45A, GADD45G, GCDH,
GDF2, GFOD2, GGACT, GHR, GNAO1, GPM6A, GPR162, GPR180, GPR65, GRAMD2B, HAO2, HGFAC, HIBCH, HK3, HMGCLL1, HOGA1, HSBP1L1, HSD17B13, ICAM3, IGF2, IGFALS, IGFBP4, IL13RA2, IL17RC, IL17RE,
IL27, IL33, ITGAD, ITLN1, KANK4, KAT2B, KBTBD11, KCND3, KCNMA1, KCNN2, KDM4B, KDR, LCAT, LIFR, LILRB5, LRP3, LRRC75B, LTK, LYNX1, LYRM1, LYVE1, MACROD1, MAMDC4, MAN1C1, MAP2K1,
MARCO, MEGF9, MEST, MRO, MT-ATP6, MT-ATP8, MT-CO2, MT-CO3, MT-CYB, MT-ND3, MT-ND4, MT-ND4L, MT-ND6, MTATP6P1, MTUS2, MYCT1, NAAA, NADK, NAT2, NBPF13P, NCKAP5, NDST3, NMRK1, NOCT, NPW,
NPY1R, OAF, OIT3, OXER1, P2RY13, PACSIN3, PCDH20, PCOLCE, PDE2A, PHGDH, PHYHD1, PITPNM3, PLA2G12A, PLAC8, PLEKHG6, PLPP3, PNP, PNPLA7, PPP1R1A, PRSS36, PTH1R, PTMS, PTPRB, PVALB, RAB26,
RDH16, RFLNB, RND2, RNF130, RNF144B, RP11-397G17.1, RP4-583P15.14, RP4-583P15.15, RPSAP70, RXRA, SAT2, SCG5, SH3BP2, SIGIRR, SLC16A4, SLC22A10, SLC25A25, SLC2A4RG, SLC45A3, SLC7A8, SLCO4C1, SMCO4, SMIM1, SNX10, SPSB3,
SPTBN2, SRD5A2, STAB2, THRSP, TIMD4, TLR4, TMEM26, TMEM52, TMPRSS6, TSPAN12, TSPAN7, TTC36, TUBE1, USH2A, VEGFB, VIPR1, WDR72, WI2-1896O14.1, WNT2, ZG16, ZGPAT, ZMYND12, ZNF358, ZNF467, ZSWIM1
